Organism: Homo sapiens
Source: Harmonizome dataset Tahoe Therapeutics Tahoe 100M Perturbation Atlas
Set type: drug perturbation
Association: gene-drug perturbation associations by differential expression of gene following drug perturbation
Measurement: gene expression by RNA-seq

Increased expression (100):
NLGN1 VIM HSP90AA1 HSP90AB1 SEMA3A ALDH1A1 SEMA3C EEF2 PCBP2 ERBB4 ANXA1 NAP1L1 TENM3 CALR TPI1 FTH1 RPS3 PCDH7 ANKRD12 GJA1 CNRIP1 NPM1 TMSB10 PDGFC HNRNPA1
ROBO2 OLR1 RPS12 HSPD1 MYL6 CDK6 PCDH9 HMGA2 RPS2 TPM3 WWOX DPYD SRRM2 HDAC9 PDE4D CTNNA1 HIVEP2 HSP90B1 ANKS1B FTL RIMS2 AREG HSPA8 EIF4B YAP1
CRISPLD1 RRM2 SPTBN1 RPL26 DNAJC5 RACK1 MED13L NEGR1 EIF4G2 SYNE2 MPG RPL3 EIF4G1 PRDX1 CCND1 CCSER1 BIRC3 DST AKT3 CELF2 EPHA6 TIPARP NACA USP9X IPO7
EIF1 ENO1 YBX3 PTGES3 RPS8 CEP112 LRMDA RPS7 UAP1 GABARAPL1 ARID1B SNCA SFTPA2 EPHA5 LPP EXOC4 HSPA9 ZBTB20 FLNA CRIM1 CLPTM1L ZSWIM6 EEF1A1 PSMA7 EDN1

Decreased expression (100):
GAPDH, STARD4, EGR1, FBXO11, ZNF804A, NHSL1, TMEM123, HSPA5, SLC38A2, BIRC6, TAS2R14, MDM2, ASH1L, EHBP1, HMGA1, WDR45B, WASF2, TM4SF1, TNFRSF10B, USP34, SLC38A1, SLC2A3, ASPH, MARCHF6, CDK17,
NABP1, PHLDA1, GNB1, KPNB1, RPL6, SPRED2, CNOT2, MAP3K2, ERO1A, STAU1, MARK3, COPB2, RAB10, TMEM41B, DKK1, H1-0, LOC112694756, TMEM131, PIK3C2A, TUBB, MEMO1, LRPPRC, KCMF1, RPL38, UBE2D2,
CSNK1A1, AP3B1, RAP1B, HNRNPK, NUFIP2, PCNP, RAB1A, SMURF2, GLG1, RPS6, TUBA1B, PABPC1, GARS1, RPS29, TENT4A, SLC25A36, ZFAND6, STRN3, SNX14, MYL12B, PSME4, ARL5B, TASOR2, GNAS, NUP58,
ABI2, TSC22D2, UBE2K, MTAP, CHCHD2, CDK12, CSE1L, RPLP0, RPS15, GNB4, MON2, CNOT1, PPP1CC, SBNO1, NBAS, GRB2, MAP1LC3B, ACTG1, ANKHD1, GORASP2, ADAM17, NPC1, AP3S1, LARP1, COG5

Gene set: RMC-6236_A-427
RMC-6236 perturbation in A-427 cell line (Tahoe Therapeutics)
